Organism: Homo sapiens
Source: Enrichr library LINCS L1000 Chem Pert
Set type: genes differentially expressed after treatment with a drug or compound
Resource: https://clue.io/

Up-regulated or higher (14):
- ADH5 (alcohol dehydrogenase 5 (class III), chi polypeptide)
- AHNAK (AHNAK nucleoprotein)
- APOE (apolipoprotein E)
- AURKA (aurora kinase A)
- COPZ2 (coat protein complex I subunit zeta 2)
- CRTC3 (CREB regulated transcription coactivator 3)
- EID1 (EP300 interacting inhibitor of differentiation 1)
- EMC7 (ER membrane protein complex subunit 7)
- MCM3 (minichromosome maintenance complex component 3)
- NFATC3 (nuclear factor of activated T cells 3)
- NR2F6 (nuclear receptor subfamily 2 group F member 6)
- PMPCA (peptidase, mitochondrial processing subunit alpha)
- ST3GAL6 (ST3 beta-galactoside alpha-2,3-sialyltransferase 6)
- VAV3 (vav guanine nucleotide exchange factor 3)

Down-regulated or lower (2):
MAPKBP1, CRB1

Set: CPC009 PC3 6H-BRD-K97534490-10.0
